# LJP006 HA1E 24H-XMD-1150-1.11

Organism: Homo sapiens
Source: Enrichr library LINCS L1000 Chem Pert
Set type: genes differentially expressed after treatment with a drug or compound
Resource: https://clue.io/

Up-regulated or higher (50):
BLNK, CADM1, CGA, DNAJC12, DSP, DUSP1, EGR1, ENPP1, ERMP1, FBN2, FCGBP, FGFR2, FTH1, FYN, GGA2, GSTZ1, H1-2, H2BC12, HEBP1, HLA-DQA1, ID1, IKZF1, ITM2A, JUN, KIF2C,
MAN1C1, MAP3K5, MAP7, MECOM, MEF2C, MTSS1, NR4A2, PAPSS2, PCDH17, PCSK1, PRG2, PTGER4, PXDN, SAT1, SCGB2A1, SCPEP1, SIK1, SPINK2, ST3GAL5, TFAP2A, TOB1, TSPAN13, TXNIP, VNN1, ZFP36

Down-regulated or lower (68):
ALDH3A1, ANPEP, APOD, AZGP1, B4GALT1, BAZ1A, BCAT1, BIRC3, BTG3, CCL2, CD59, CFLAR, CST1, CXCL11, CXCL14, CXCL5, CXCL8, DBI, DEFB1, EDN1, EGF, EGFR, FABP7, FOSL1, GDF15,
ICAM1, IFI16, IFI44, IGFBP3, IGKC, IGL, IL32, IL7R, KLK11, LGALS3BP, MAFB, MDK, MGLL, MGP, NFKBIA, NME4, NMI, P3H2, PLAC8, PLK2, PLN, PRKCH, PRSS23, PYCR1, RASGRP1,
RCN1, RELB, RPLP2, RPS11, SERPINB2, SFN, SFRP1, SLC11A2, SLC7A11, SLURP1, TFPI2, THBS1, TM4SF1, TNFAIP2, TNFAIP6, TNS1, VCAM1, VCAN
